Organism: Mus musculus (genes given as human orthologs)
Source: ChEA3 benchmark signatures
Content: genes that go up after a single transcription factor is knocked out, knocked down or overexpressed (GEO study)

Genes (253):
ABRACL, ACE2, ACSL5, AHCY, ANO1, ANXA1, ANXA2, ANXA8, APOC1, AQP3, ARPC2, ATP11B, ATP1A1, ATP6V0C, ATP6V1A, ATP6V1G1, BHLHE40, BNIP3, BOD1, BSG, BTF3, CD109, CD24, CD44, CD9,
CDH1, CKMT1A, CLPTM1L, CLU, COL17A1, COX7A2L, COXFA4L2, CRABP2, CSNK1A1, CST6, CSTB, CTSC, DAZAP2, DBI, DDIT4, DDX3Y, DEFB1, DEGS1, DGKA, DSC1, DSC2, DSC3, DSP, DSTN, DUOXA1,
DYNLT3, EEF1B2, EEF1G, EEF2, EGLN1, EIF3I, EIF3K, EIF4B, ENAH, ENDOU, EPPK1, ESRP1, EZR, FABP4, FABP5, FAM162A, FAU, FGFBP1, FHL2, FOS, FXYD3, GJA1, GJB2, GJB6, GLO1,
GPC1, GPX1, GSDMC, GSTO1, HADH, HIF1A, HK2, HMGCS1, HMGN1, HSP90AB1, HSPA1A, HSPA1B, IDH1, IL13RA1, IL33, IRX3, ITGA6, JUP, KLF10, KRT14, KRT15, KRT16, KRT17, KRT5, KRT6A,
KRT6B, KRT7, LAD1, LAMP2, LANCL1, LAPTM4A, LDHA, LGALS3, LGALS7, LRATD1, LY6D, LYPD3, MAFB, MFHAS1, MIF, MKNK2, MPZL2, MT1A, MT2A, NDRG1, NEAT1, NHP2, NOP10, NOP53, NPTN,
NRARP, NSUN2, PABPC1, PARD6G, PCYOX1, PDAP1, PERP, PFKL, PGAM1, PGK1, PKM, PKP1, PKP3, PLBD1, PLP2, PMAIP1, POLR1D, POLR3G, POMP, PPP1R3B, PRDX1, PRNP, PRR13, PTPRF, PTPRZ1,
QARS, RAB10, RAB11A, RAB25, RAC1, RALBP1, RBP1, RIPK4, RNASE4, RNH1, RPL10A, RPL11, RPL13, RPL13A, RPL14, RPL15, RPL17, RPL18, RPL19, RPL21, RPL22, RPL27, RPL27A, RPL28, RPL32,
RPL34, RPL35, RPL35A, RPL36, RPL36A, RPL37A, RPL4, RPL6, RPL7, RPL7A, RPL8, RPL9, RPLP1, RPLP2, RPS10, RPS11, RPS12, RPS13, RPS14, RPS15, RPS20, RPS21, RPS23, RPS24, RPS25,
RPS27A, RPS3, RPS5, RPS7, RPS8, RPS9, RPSA, S100A11, S100A16, S100A8, S100A9, SARAF, SAT1, SDC1, SDR16C6P, SELENOP, SELENOW, SERPINB2, SERPINB5, SFN, SKIC8, SLC2A1, SLC9A1, SNHG8, SPRR1A,
SPRR1B, SPRR2D, SPTSSA, SQLE, STARD10, TDH, TGFBI, TGM3, THBD, TKT, TMEM123, TNS4, TOMM20, TOMM6, TPI1, TPM4, TPP1, TRIM29, TUBA4A, TXNDC17, UGT1A10, UQCRC1, URAHP, VAV3, VKORC1,
WNT4, XBP1, XDH

Experiment: IRF6 KO MOUSE GSE5800 CREEDSID GENE 153 UP
